Organism: Rattus norvegicus
Source: Enrichr library DrugMatrix
Set type: genes differentially expressed in rat or human cells and tissues after a compound
Resource: https://ntp.niehs.nih.gov/drugmatrix/

Up-regulated or higher (279):
Abcb6, Abra, Acad8, Acadm, Acads, Acox1, Acta1, Actn2, Adgre5, Adh1c, Adora3, Adprhl1, Ak3, Akt1, Alas1, Alpk3, Ankrd10, Anxa5, Ap2m1, Arf5, Arl2bp, Asxl1, Atp5mc3, Atp5pb, Baat,
Babam2, Banf1, Bckdk, Bhlhe41, Bltp1, Bola1, Bri3, Bzw1, Calm2, Canx, Capn15, Casq1, Casq2, Ccdc141, Ccng1, Cd63, Cdc42, Cdip1, Cdv3l1, Chd4, Chkb, Clic2, Clic4, Clk4, Clns1a,
Clu, Copa, Cops4, Cops9, Coq3, Cox5a, Cpt2, Csrp3, Ctbp1, Ctsd, Cxcl11, Cyp4b1, Dapk1, Dcn, Dennd5a, Depp1, Dhrs7c, Dlat, Dnajc15, Dnpep, Dsp, Dstn, Efr3a, Eif2b4, Eif5,
Emc10, Fam76a, Fgf9, Fhl1, Fitm1, Fkbp1a, Gadd45a, Gda, Ghdc, Git1, Glod5, Golga7, Gpc1, Gstp1, Hacd1, Hadh, Hadhb, Hand1, Hbp1, Herpud1, Hfe, Hipk1, Hmga2, Hnrnpa1, Hprt1,
Hrg, Hspa8, Hspb8, Htra1, Id1, Idh3g, Ifngr1, Igfbp5, Inhbe, Ivns1abp, Jade1, Jam2, Kdelr1, Kgd4, Lamb2, Lamp1, Laptm4b, Ldha, Ldhal1, Lias, Lmcd1, Lmod2, LOC120101643, Ltbp4, Map3k12,
Marchf6, Mat2b, Mavs, Mdh2, Med1, Mfap5, Mfn2, Mims1, Mmp2, Mmrn2, Mpc1, Mpst, Mrpl15, Mrps23, Mtarc2, Mtus1, Myh11, Myh9, Mypn, Ndrg4, Ndufa10l1, Ndufaf8, Ndufb8, Ndufs7, Nedd4,
Nedd8, Nek7, Nfe2l2, Nnt, Npc2, Nploc4, Npm1, Nptxr, Obscn, Ola1, Oxa1l, P4hb, Pcca, Pccb, Pcmtd2, Pdk2, Pdk4, Pdp1, Pecam1, Pecr, Penk, Per1, Pfkm, Pgk1, Pgp,
Phospho1, Pik3ip1, Pitpnb, Plbd2, Pld2, Plec, Plekhb2, Plin3, Plpp7, Pmp22, Pnpla2, Pnrc1, Pnrc2, Poglut3, Pola2, Popdc2, Ppfibp1, Ppif, Ppm1b, Ppp1cb, Ppp1cc, Ppp2r1b, Ppp3r1, Ppp4r3a, Prdx2,
Psmb7, Psmc1, Psme1, Pttg1ip, Pyroxd2, Rack1, Ramp2, Rapgef5, Rb1, Rcan2, Resf1, Retsat, Rexo4, RGD1561181, Rheb, Rpl12, Rps19, Rps6, Sars1, Scn1b, Scn4a, Scn7a, Scp2, Sdcbp, Sdhd,
Sec31a, Selenop, Serf2, Sesn1, Slain2, Slc16a1, Slc25a3, Slc2a4, Slc4a1ap, Slc6a8, Smpd1, Snrpel1, Snx33, Sparcl1, Sptbn1, Srsf5, Tacr1, Tarbp2, Tcp1, Timm13, Timm23, Tmed7, Tmed9, Tmem14c, Tmem38a,
Tmem65, Tmt1a, Tnf, Tnni3k, Tns1, Tob2, Trappc13, Trim63, Tspan12, Tuba1b, Txnip, Ube2b, Ubr4, Ubr5, Ucp2, Uqcrc2, Use1, Usp18, Usp2, Vdac2, Vegfb, Vps25, Vps51, Wbp2, Xirp1,
Ywhah, Zcchc7, Zfp219, Zfp36l2

Down-regulated or lower (321):
Aasdhppt, Abca1, Abcb10, Acaa2, Acadl, Acadvl, Acat1, Acta2, Adsl, Auh, Agrn, Akap17a, Akr1a1, Akr1b1, Aldh6a1, Amfr, Anapc11, Apeh, Apln, Apoo, Aqp7, Arid2, Arl8b, Atp1b1, Atp5f1a,
Atp5f1c, Atp5f1d, Atp5mc1, Atp5mc2, Atp5mf, Atp5po, Bach1, Bag1, Bag3, Bcap31, Bckdhb, Bmal1, Btf3, Bzw2, Card19, Cav1, Cavin1, Cavin2, Cavin3, Ccl6, Ccnd2, Cd36, Cd74, Cdk11bl1, Cdk19,
Cggbp1, Chchd3, Chordc1, Chpt1, Ciao2a, Ciao2b, Cidea, Cisd1, Ckm, Clpx, Clta, Col6a3, Cops2, Cox17, Cox6a2, Cox7a2l, Cox7b, Cox8b, Crat, Cryab, Cs, Csde1, Cxxc5, Cycs, Ddx6,
Dhrs7, Dram2, Dynll1, Dyrk2, Echdc2, Echs1, Eef1b2, Eef1g, Egln1, Ehd2, Ehd4, Eif2s1, Eif2s2, Eln, Esd, Etfb, Ewsr1, Fabp4, Fam111a, Fam120a, Fam162a, Fam89b, Fam98b, Fblim1, Fermt2,
Fhl2, Fitm2, Foxa3, Fth1, Fyttd1, G0s2, Gatad2b, Gbe1, Gja1, Gnat3, Gpatch8, Gpcpd1, Gpx3, Gtf2h5, Hcfc1r1, Hdip1, Hhatl, Hibadh, Hltf, Hmgn1, Hnrnpk, Hrc, Hspa5, Hspb3, Hspe1,
Hypk, Ibsp, Idh3a, Idi1, Igfbp6, Iqsec2, Itga7, Itm2c, Ivd, Kank1, Kansl2, Kat2b, Kcnt1, Krcc1, Lamb1, Lamtor2, Lamtor3, Ldaf1, Ldhb, Lgals1, LOC312678, LOC690109, Maf1, Mcrip2, Mef2a,
Mfge8, Mkrn1, Mrfap1, Mrpl27, Mrpl30, Mrpl4, Mrpl41, Mrpl42, Mrpl45, Mrpl53, Mrps14, Mrps25, Mrps28, Mrps35, Mtx2, Myadm, Mybpc3, Myl3, Mylk3, Naa60, Napa, Ndufa3, Ndufa5, Ndufb5, Ndufb7,
Ndufs2, Ndufs6, Ndufv2, Nexn, Nfib, Cbfb, Nme2, Nop10, Nptn, Nrep, Nudt3, Nudt4, Oxsr1, Pacc1, Pacsin2, Park7, Pcbp1, Pdcd6, Pde4dip, Pde6d, Pfdn1, Pias1, Pip4p2, Pkdcc, Plbd1,
Pln, Podxl, Ppp1r14c, Ppp1r18, Ppp2cb, Ppp3ca, Prkar1a, Prph, Prpsap2, Psenen, Psma2, Psma4, Psmb3, Psmb4, Psme2, Psme4, Pth2r, Ptp4a3, Ptpn11, Pts, Puf60, Pxdn, Pxmp2, Qki, R3hdm2,
Rab11b, Rab5if, Ran, Rbbp7, Rbis, Rbm39, Rbm8a, Rbpms2, Retreg1, Rnase4, Rnf130, Rnf7, Rpl23, Rpl29, Rpl32, Rpl35a, Rpl39, Rpl6, Rps10, Rps11, Rps15, Rps17, Rps20, Rps3a, Rps5,
Rps8, RT1-Da, Rtn1, Sdhb, Selenoh, Septin2, Sert1, Sgcb, Shank3, Slc25a4, Slc35f5, Slc38a2, Smad5, Smap2, Snrpb, Snx3, Sod1, Son, Sorbs1, Sparc, Spink8, Ssbp2, St3gal6, Stmn1, Sumo3,
Tagln2, Tceal8, Tcf4, Tfrc, Timm10, Tm9sf2, Tmcc2, Tmem11, Tmem134, Tmem204, Tmem256, Tmod3, Tnfaip1, Tnfsf12, Tnni3, Tomm20, Tpm1, Tpm4, Tpt1, Tram1, Trap1, Tsc22d4, Tsen34, Ttc28, Txlnb,
Uba3, Ube2l3, Ubl3, Ugp2, Uncx, Uqcrh, Urod, Vdac3, Vegfa, Vmp1, Wdfy1, Wdr1, Wdr83os, Wsb2, Ybx1, Ybx3, Zc3h15-ps3, Zfand6, Zfp330, Zfp36l1, Zfp638

Gene set: Procaine-2500 mg/kg in Water-Rat-Heart-1d
